Organism: Homo sapiens
Source: Enrichr library Sciplex Drug Perturbation Signatures 2025
Set type: genes differentially expressed after treatment with a drug or compound
Resource: https://jaspar.elixir.no/

Up-regulated or higher (500):
HSPA5, MELK, LAMA5, MCFD2, RXRA, INTS8, MCM4, FAM107B, KATNIP, YTHDF3, LRRC28, DAG1, EIF4G3, CHD4, SMURF1, PDE8A, AGPAT3, PHF21B, TELO2, FCHSD2, MAPKAP1, PRKCSH, DIP2B, NUP160, PRKDC,
RABL6, SPTSSB, LRCH1, RUNX1, SLC35H1, TMEM164, CADM1, COP1, CHLSN, RPS8, CMSS1, ERGIC1, RPL18A, TRIM27, POGZ, IGF1R, CDC42EP4, ARHGEF9, CCNT1, PGRMC1, RBM6, EGR1, TLK2, BCLAF1, FBXW7,
ZMYM2, WIPI1, GTF3C2, DGKE, IP6K2, RNF169, ARPP19, PGAP6, COBLL1, SRPK1, ENOX2, B4GALT1, RPL30, PPIP5K2, SRRM2, FZR1, SUN1, NUCKS1, NECAB1, PSMB1, RPS2, REXO2, HNRNPUL1, SP3, CTSD,
ABTB2, PPP1R9A, MPP2, SURF4, LOC102724023, THBS1, SF3A3, RNF38, EGR3, SLC25A13, RPL36, RPS3, CUEDC1, RAB10, BCL7A, ERBIN, UBE2D3, ARHGAP26, ANAPC10, TMEM120B, MYH9, CBX5, CYB561, NEBL, FAM133B,
PISD, BSG, TRIM33, MAP7, ATP2B1, NINL, HSP90AB1, RPS9, ZNF652, AMBRA1, TTC17, KRI1, CALM1, UBE3C, ARID3A, SLC27A4, KDM6A, RPLP0, WWP1, RCOR1, FOXO3, HNRNPC, ATP2A3, TEX2, TRIM37,
ASAP1, GPRC5A, CLSTN1, EPHA4, HS3ST3A1, ALG3, PIGX, LAMC1, LITAF, FRMD4A, ST3GAL1, SEMA3B, SSR4, SLC24A3, ADNP, CUX1, FHIT, CLPTM1, AXIN1, NCKAP1, IARS1, NEK7, PTPRF, SLC25A43, RNASE3,
SPPL3, BMP7, LIMD1, AMZ1, PARD6B, KLHDC10, MYH14, RPN2, IER2, HSF1, TXNDC12, MTMR1, BCAS1, GNB1, SYNGR2, R3HDM2, NR5A2, GTF2IRD1, EIF3J, METTL16, RPS17, L2HGDH, MSH3, LMTK2, CYB5D2,
ABHD2, CLDN3, LRRC58, NCOR2, GSPT1, ZCCHC7, ANAPC11, RMND5B, MAP4, SERPINA3, SETD5, MB21D2, VCL, RHPN2, SEC61A1, ARMC1, RPL12, NRCAM, DOCK7, BTF3L4, RAB30, VPS29, RPS28, LMAN2, CDK8,
AREG, ADD1, ADAM15, DDI2, NR4A1, DNAH14, RPS5, ZC3H7A, SPNS1, ZNF142, IGSF1, TAB2, NOC2L, RPSA, LY6E, JMJD1C, ETF1, UBA2, DDX59, HYOU1, BIRC6, SUSD4, CALCR, LRRC8A, YWHAG,
MINK1, BLTP2, COL18A1, RPL19, IPO4, FARSA, KIAA1958, CTBP2, TM9SF3, SLC44A1, GINM1, FAR1, CCDC88C, SNX24, S100A11, SGMS1, CD63, LURAP1L, EVL, RPS29, BTBD9, BAG1, IQCK, MYO1E, ACTN4,
ANKRD28, SMG1, RPL37A, CAND1, DAPK3, RPLP1, MAN2A1, PABPC1, ARPC1B, RAB11FIP1, SOX13, ASF1B, VMP1, BICDL1, TMX2, ATP1A4, MEA1, DCAF1, CD9, CNPY2, CCND1, MRNIP, HOMER2, RABGAP1, CBFA2T2,
CALR, GREB1, LCMT1, NEDD9, BRIP1, TEX10, PAWR, ANKRD13D, SHISA9, TUBA1C, PRRC2C, CPT1A, GNPNAT1, RAPGEF5, CCDC170, STAT3, GABPB1, CCDC6, NUP210, PIGB, YME1L1, NDUFS5, TGOLN2, CELSR2, IP6K1,
EXT1, ELAPOR1, COA8, DENND4C, ARL15, LRBA, STX16, NCOA4, SPTBN2, ZZEF1, SEC23IP, GRHL2, TPM4, CAV1, ARIH1, TMEM178B, NR1D2, SLC7A2, PHACTR2, WEE1, RPS14, NFE2L1, SLC31A1, SH3GLB2, TBC1D8,
NEO1, COX5B, THOC1, WDR62, CXXC5, SENP2, ARHGAP12, SFTPA2, TMBIM6, FAM234A, SMARCA2, YWHAZ, FLNB, PLIN3, OAZ1, SRSF10, RREB1, PRKAR1A, SULF2, EIF3E, WWC2, ANP32A, USP34, SENP5, AIF1L,
DSPP, SHQ1, SIL1, TP53, RPS16, SREBF2, PPP1R12A, KMT5B, RAD9A, PTMA, TOB1, RNF115, GPC6, EML4, P4HB, LMNA, FAM174B, TNRC18, VKORC1L1, EFNA5, TMSB10, GSK3B, RAB18, GPD2, EAPP,
CYP20A1, KLHL12, CLIC4, PTPN11, PDIA6, CAPNS1, SNAPC3, RPS11, GSE1, PPL, TSPAN12, RPL11, SCD, H2AZ2, SUCO, CORO1C, RERE, TMEM248, RPL37, FASN, IQGAP1, PCM1, RPS27, PIK3CB, SEC24B,
LDLR, PPP2R3A, IMMP2L, ELP2, GPBP1, XKR6, MUSK, REEP3, SEC62, SH3BP5, PXDN, RPL38, RFC2, LPP, HM13, ATL2, SHROOM2, FBXO46, WDPCP, UGDH, CNIH1, XRN2, AFF4, TMEM170A, PTPRK,
ITGB4, DIAPH1, FOXP1, THUMPD2, SLC7A5, CLU, ZMYND8, RPL18, IPPK, TMEM238, MAPT, ANXA2, SRBD1, KRT6A, HIPK3, NRIP1, IRS1, TANC2, RIC1, RTF2, MICAL3, CYRIB, PYGB, CYP24A1, UBE2Z,
RPS18, NUP58, PPIB, ATP5F1E, RPL32, MLEC, SPRED2, PRKRIP1, SDC4, AIG1, PIGU, GLRX5, PPP1CA, PMEPA1, ACTN1, TMEM150C, TSLIG1, CEMIP2, SLC25A25, DSTN, HERC4, SYNCRIP, DNAJC1, DENND5B, PPP6R3,
GTF2H3, AHCYL1, SYTL2, SEMA3C, SMIM7, TACSTD2, RPS21, PBRM1, RBL1, VAPB, PPP1R13B, HSP90AA1, RPL23, RPL15, POU2F1, SFT2D2, HNRNPF, PLA2G12A, VPS72, FAM193A, KIAA1217, MBNL1, ZER1, CANT1, AP1B1

Down-regulated or lower (500):
UBAP2, PRPF6, TTC3, CDR2, MYO5C, ATAD2B, SLC38A1, GPSM2, HUWE1, CKAP5, GLS2, TRPS1, GALNT6, RPS6KB1, FUT8, MSI2, RNFT1, ACACA, MCM3AP, ASAP2, MPHOSPH9, NCOA2, SLC25A2, KRT18, ESYT1,
APBB2, ROCK1, CCNF, WASL, PTPN13, RIOK3, KHDRBS1, BBX, UBE4B, PTK2, DDX6, GNAS, NUP88, SPG21, UBA6, ATP6V0E1, ABCA12, MYO6, XBP1, SMC1A, RPS19, SAP130, SEPTIN9, KARS1, LARGE1,
FBXO11, ADAM17, TCF12, ARHGAP11B, AGO3, RNF213, BCAT2, GNB2, ATP5F1A, ABL1, TOP3A, MACF1, TRAPPC6B, SMAD2, CDK13, HDLBP, ZSWIM6, ALCAM, SHANK2, MKLN1, IWS1, RPL6, DHX15, TET2, RAB14,
NHP2, DIDO1, CPA6, TXN2, XPOT, FOXA1, PLCB1, GALC, GFRA1, SUPT20H, ATRN, KAT6A, NCOR1, UBC, TJP1, MEIS2, ANK3, ARHGAP32, SRGAP2, ZXDC, PKIB, AMFR, BRD4, RAPGEF1, ASH1L,
CCNK, PUM1, EPS8, LARP4, ROCK2, ZC3HAV1, MARCHF5, TAC4, DCAF7, TMEM64, PHF3, PRDX5, PRKCA, CDK17, CARM1, DLG1, AP3D1, MAML1, PFKL, TBL1X, RAB33B, TENM3, CSDE1, ZFYVE9, ANKFY1,
XPR1, MMS19, AGO2, RFWD3, ETFA, DYM, SGO2, THSD4, TPR, GRB2, PRDM2, RPL34, STC2, TNPO3, ERBB4, CDK6, AARS1, ANAPC5, TUBD1, STK4, RBM8A, OAS3, PCDH7, JMY, NRG3,
ADAMTSL3, APP, YY1, HNRNPLL, EXOC4, PLEKHA7, AFG2A, AVL9, EIF2AK2, CTCF, VPS13B, NBAS, ZRANB3, MED13, SMIM44, FBP1, KYNU, HAUS1, SESTD1, ZNF675, QKI, LMBR1, TRIM25, RPL23A, PPP4R3A,
OXR1, MALRD1, RDX, SRSF4, ANAPC16, GATAD1, SQSTM1, GATA3, PAFAH1B1, USP37, NIPBL, USP7, DCDC2, DIS3L2, CORO1B, ZNF680, TPT1, CDPF1, DST, AP1S1, ZFHX3, EIF2S1, PPP2R5C, RAD51C, RGS6,
CACNG4, FOXK2, UNK, TOP1, PODXL, EIF3G, USP9X, HDAC2, TPX2, SEC14L1, GNA14, NUP214, MAML3, BRCA2, GDI2, KDM5B, AKAP9, SOX4, ASTN2, KIF18B, PBX1, GOLGA2, TRUB2, AP3B1, ATXN7L1,
ZNF791, RSL1D1, DTNB, TRAPPC9, VTI1A, ANKS1B, AHCYL2, KATNBL1, EEA1, SPIRE1, NOL11, KPNA1, NSD2, CA12, CFDP1, RB1CC1, SH3KBP1, ADAR, PCSK6, CEP350, GPAA1, RACK1, EMC3, STK24, SCARB2,
ARFGEF1, CLTA, CHN1, SYNE2, WASF2, ZNF638, DYNC2I1, ATXN1, SCAF11, IFI6, FCHO2, NDUFS1, FRMD5, CENPE, USP33, FBXL20, TUSC3, CSNK1G1, LYN, SMAD3, REV3L, NFAT5, EPHA7, SVIL, FAM91A1,
STAG2, MARCHF7, XRCC4, PIP5K1A, XPC, SCAMP3, ADCY1, PTPRJ, HMGB1, BCL2, GLI3, ANO10, DNMBP, CCDC93, UBE2H, PLXNA4, ECHS1, CLTC, FRS2, HNRNPA2B1, TLK1, NUSAP1, AGAP1, BCAS3, PRC1,
PTPRE, BTBD7, LIMS1, FAM193B, TRIO, GOLPH3, MIS18BP1, CLASP1, ACTR2, WWOX, PRR11, GXYLT1, ARHGAP5, KLC1, TRIM44, MAGI3, CDC42BPA, GTF3C1, SMARCD2, SH3BGRL, PTPRG, RAB2A, MBTPS1, CCAR1, NAP1L1,
PPDPF, SPOPL, GLG1, IGFBP5, ATOSA, RPL4, ADCY9, MED13L, NBEAL1, SUCLG2, VOPP1, DHDDS, PTPN14, HACD2, SPAG9, TCF7L2, NBEA, RRM1, DCBLD2, OXA1L, GNGT1, PHB1, STXBP5, ENO1, HECTD1,
ATF4, GLCCI1, DDX3X, DTNBP1, PACS2, NAA35, TRIM24, HECW2, TUG1, MAP4K3, DOP1B, ATXN2, TSC22D1, CBL, TBC1D12, BCAS4, SPPL2A, RAB3GAP2, DBF4, PEBP1, MDM2, TRPM7, MAP2K1, MAP3K11, WDR45,
MVD, PPP2R5E, UBXN4, PLXDC2, PSD3, STAT1, CCSER1, ANKIB1, TMEM63A, EEF2, CSTB, GOLGA3, PHF12, DIP2C, KAT6B, RSBN1, DPY19L4, TAF2, UBE2G1, LRRC69, RPN1, MRPS34, REST, STAU1, GPR39,
TFDP2, TOP6BL, NUCB1, EPRS1, ZNF789, TNRC6B, LARP1, ELOF1, MECP2, COG6, ATP6V1H, FRYL, USP8, PSMD7, NSD3, SLC16A7, GPATCH8, PACS1, CNKSR3, IFITM3, ARHGAP35, CTNND2, BPTF, MYO16, PRRC2B,
TLE1, RSRC1, MYCBP2, CBR4, ARFGEF2, ETV6, KLF10, DICER1, SNX17, MACROD2, FDPS, CTNNA3, LSM14A, PPM1G, TRAP1, PTGES2, TAF4, ACBD6, PAXIP1, TNFRSF12A, G2E3, AGR2, TRIM28, NACA, BRD8,
FGF13, PPM1D, NR2F2, MTMR3, KIF18A, TAX1BP1, TOGARAM1, PARD3, PAPOLA, EIF3H, UBA1, SLC44A2, PSMD6, MAP3K2, TRIP12, IFT140, SMYD3, BAZ1A, GEN1, PSMA5, KRT19, BBS4, ARID4A, ATE1, TOM1L2,
ERMP1, NDUFS4, LRP10, TMEM165, RNF139, PRKCE, CSPP1, GTF3C5, SDK1, CREBBP, ITPR2, PCBP2, WAPL, APPBP2, USP32, AURKA, PPP3CA, RNF24, RBM39, RTN4RL1, HDHD3, MED12L, SAP30BP, NCOA3, SNF8

Gene set: MCF7 IOX2 10NM 24H
